Gene list: BE-45-XA42_0.01uM
Species: Homo sapiens
Database: Harmonizome dataset NIBR DRUG-seq U2OS MoA Box Gene Expression Profiles
Description: Dose=0.01uM, 4-[[2-[[4-[[[(Adamantane-1-yl)acetyl]amino]acetyl]piperazine-1-yl]methyl]phenoxy]methyl]benzoic acid methyl ester, Niemann-Pick C1 inhibitor targeting NPC1 (Novartis, 71254944)
Link: https://pubchem.ncbi.nlm.nih.gov/compound/71254944
Set type: drug perturbation
Association: gene-drug perturbation associations by differential expression of gene following drug perturbation
Measurement: gene expression by RNA-seq

Increased expression (1):
- RPLP2 (ribosomal protein lateral stalk subunit P2)
